# influenza A_mouse_lymph node, 9 days post-infection_GSE57453_microbe:338

Organism: Mus musculus
Source: Enrichr library Microbe Perturbations from GEO
Set type: genes differentially expressed after infection
Resource: http://www.ncbi.nlm.nih.gov/geo/

Up-regulated or higher (400):
Arln, Atp5mj, Hpf1, Selenoh, Pclaf, Mm2pr, Sp140l1, A530040E14Rik, Actg1, Actr3, Agbl5, Aicda, Akr1a1, Anapc13, Anxa2, Arl5a, Arpc3, Asf1a, Asnsd1, Atp5f1e, Atp5if1, Atp5mc2, Atp5mg, Atp6v1f, Bank1,
Bcl11a, Bcl2a1a, Birc5, Blnk, Bmp2k, Bub1b, Sp140l2, Calm3, Capg, Capza2, Casp1, Cbx5, Ccdc50, Ccl5, Ccna2, Ccnb1, Ccnb2, Cd180, Cd22, Cd24a, Cd37, Cd53, Cd69, Cd72, Cd74,
Cd79a, Cd79b, Cdkn3, Cenpe, Cenph, Cenpk, Cetn2, Cfdp1, Cfl1, Cks1b, Cks2, Clhc1, Clic1, Cltc, Cmpk1, Cops5, Cops6, Cox17, Cox4i1, Cox6b1, Cox7b, Coxfa4, Cpsf2, Creld2, Crip1,
Cript, Csnk2b, Ctsh, Cxcr4, Cybb, Dad1, Dap, Dazap2, Dbi, Ddx1, Dynlt1a, E2f8, Eaf2, Ebf1, Eef1b2, Eif1ax, Eif2s1, Eif2s3x, Eif3f, Eif3k, Eif3m, Ell2, Emg1, Enpp1, Ero1b,
Ezh2, Fam111a, Fcf1, Fcmr, Fcrl1, Fkbp2, Gapdh, Gatad2b, Gdi2, Glrx, Glrx3, Gm10069, Sap18b, Gm10481, Gm12070, H3f5, Ubb-ps, Supt4b, Gm5177, Gm5523, Gm6682, Gpr171, Gpx1, Gzma, Gzmb,
H1f2, H1f5, H2-Aa, H2-Ab1, H2-DMa, H2-DMb2, H2-Eb1, H2-Oa, H2-Ob, H2ac15, H2ac21, H2ac7, H2ax, H2az1, H2bc13, H2bc14, H2bc7, H2bc9, H3f3b, H3c10, H4c1, H4c2, H4c3, H4c4, H4c9,
Hat1, Hcls1, Hdlbp, Hells, H2ac22, H2ac23, HIST1H2AP, H2bc23, H2ac18, H2ac19, Hmgb2, Hmgn2, Hmgn5, Hnrnpc, Hprt1, Hsbp1, Hsp90b1, Icos, Ifi27l2a, Ifi30, Ifitm3, Igh-VX24, Igha, Ighm, Ighv1-26,
Ighv1-72, Ighv14-2, Igk-V1, Igk-V28, Igkc, Igkj1, Igkv1-117, Igkv1-135, Igkv10-96, Igkv4-59, Igkv4-68, Igkv4-80, Igkv5-43, Igkv6-15, Igkv6-23, Igkv9-120, Ikzf3, Itga4, Itgb1, Jchain, Kif15, Kif20b, Kif23, Klhl24, Kpna2,
Lgals1, Lman1, Lmnb1, Lmo2, LOC433053, LOC637260, Lsm6, Lsm8, Ly6c1, Ly6e, Ly6a, Ly86, Lyz2, Mad2l1, Magoh, Manf, Mbd2, Mcm6, Mdh1, Mef2c, Mif, Mir682, Mix23, Mki67, Mmadhc,
Mns1, Morf4l2, Mrpl42, Mrps18c, Mrps21, Mrps33, Ms4a1, Mtdh, Mtpn, Mybl1, Myl4, Myo1e, Mzb1, Naa50, Ncapg, Ndufa12, Ndufb6, Ndufb7, Ndufb8, Ndufc2, Nedd8, Nme1, Nop58, Nsd2, Nudt21,
Pax5, Pcmtd1, Pcna, Pdia4, Pdia6, Pfdn4, Pgk1, Phf5a, Pik3ap1, Plac8, Plek, Plekho1, Plk1, Plk4, Plp2, Pnp2, Polh, Pomp, Pou2af1, Ppa1, Ppig, Ppih, Ppp1r2, Ppp1r7, Prdx1,
Prpf40a, Prr11, Prr13, Psma1, Psma2, Psma3, Psma5, Psma6, Psma7, Psmb3, Psmb4, Psmb6, Psmb7, Psmb9, Psmc1, Psmc3, Psmd10, Psmd4, Psmd6, RAB1, Rab30, Ran, Ranbp1, Rasgrp3, Rbm3,
Rexo2, Rfc1, Rfwd3, Rnaseh2b, Rnf7, Rpa3, Rpl10, Rpl13, Rpl28, Rpn1, Rps10, Rps26, Rps29, Rps5, Rrbp1, Rrm1, Rrm2, S100a11, S100a4, S100a6, Samhd1, Sar1a, Sars1, Scd1, Sdf2l1,
Sec11c, Sec61b, Sec61g, Sem1, Septin11, Serinc3, Serp1, Sh3bgrl3, Slamf7, Slc25a4, Slc25a5, Slc43a3, Slpi, Smc2, Smdt1, Smim7, Snrpa1, Snrpd1, Snrpd2, Snrpe, Snx2, Snx5, Spcs3, Srgn, Srsf3,
Ssr2, Ssr3, Ssr4, Ssrp1, St6gal1, Stk17b, Stk38l, Stmn1, Strbp, Stt3a, Syce2, Sypl1, Syvn1, Tacc3, Taf10, Tagln2, Tax1bp1, Tcf4, Tcp1, Tec, Tipin, Tlr1, Tmed10, Tmem131, Tmem50a,
Tnfrsf13c, Top1, Top2a, Tpx2, Trim56, Trmt112, Zbtb8os, Fam98b, Tuba1b, Tuba1c, Txn1, Tyrobp, Ube2c, Ube2j1, Ufsp2, Uhrf1, Uvrag, V165-D-J-C mu, Vbp1, Vdac1, Vdac2, Ybx3, Ywhae, Zcchc9, Zfp318

Down-regulated or lower (200):
Jak1, Hmgn1, Snord104, Lsp1, AB124611, Clk1, Kmt2d, Tgoln2, Gm15455, Hnrnpf, Arhgef1, Rn18s, Cd3g, Hbb-bt, Sdhc, Pfn1, Evl, Tcf7, Septin1, Trim44, Snca, Cnot3, Sub1, Bex3, Xcl1,
Pfdn2, Cotl1, Snrnp70, Scarna17, Lasp1, Chd4, Snord3b4, Tent4b, Ptprc, Phlda1, Shisa5, Prrc2c, Arrb2, Zfp36, 5730408K05Rik, Hbb-b1, Rs5-8s1, Dapl1, Dnajc8, Creb1, Cd3d, Fyn, Arl4c, Dnaja1, Trgv6,
Cd27, Srsf10, Tmem223, Slfn1, Frat2, Pou3f1, Mir665, Hamp2, Anp32a, Pabpc1, Art2b, Hnrnpul2, Vamp4, Prkcq, Rgs10, Spop, Rbm38, Sumo1, Sdhaf1, Snora5c, Chmp2a, Lbh, Med11, Snx14, Prkacb,
Mir328, Alas2, Or52a5, Macf1, Rab8b, Leprotl1, Scnm1, Psg23, Atp6-ps, Mir103-2, Snapc5, HPVC-PS, Acbd3, Syf2, Lat, Erdr1x, Smarca2, Bod1l, Malat1, Serbp1, Wbp2nl, Tgtp1, Chd2, Atf7ip, Max,
Grap2, Cops9, Bcl2, Thy1, Spred2, Hapstr1, Arf3, Epsti1, Rpl30, Smurf2, Snrpd3, Hnrnph1, AY036118, Kcnk12, Sptbn1, Rsrc2, Pura, Igfbp4, Mir207, Dgka, Cd8a, Tspan32, Il4ra, Rplp2, Bclaf1,
Cd2, Ahcyl2, Gm8580, Rela, Rn4.5s, Lck, Nsa2, Ctsw, Rnf114, Chd3, Lef1, Ss18, Cers2, Nsmce2, H2-K1, Samd9l, Vasp, Arhgap9, Bnip3l, Hba-a1, Arl1, Trp53, Tesk1, Gm10548, Vpreb1a,
Kbtbd11, Acadm, Rpl34, Rn7sk, Rpl29, Tmem230, Dynlrb1, Fxyd5, Gas5, Tpt1, G530012D18Rik, Rbm25, Ywhaz, Bpgm, Hspa8, Rnf169, Nap1l4, Ccdc25, Golt1b, Itk, G930009F23Rik, Fndc9, Rbm39, Satb1, Cd8b1,
Jund, mt-Co2, Ptma, Srrm2, Tuba1a, Pebp1, Ccr9, Phf3, Cd5, Gm15466, Hsph1, Eeig1, Mir346, Ppp1r12a, Nabp1, Zfp768, Akap8, Vps26b, Ccnd2, Cd3e, Rbm5, Klf7, Ldb1, Mir423, Msn

Study: GSE57453
